Organism: Homo sapiens
Source: Harmonizome dataset LINCS L1000 CMAP Signatures of Differentially Expressed Genes for Small Molecules
Set type: small molecule perturbation
Association: gene-small molecule associations by differential expression of gene following small molecule perturbation
Measurement: gene expression by L1000 assay

Increased expression (66):
- SLC7A11 (solute carrier family 7 member 11)
- FOSL1 (FOS like 1, AP-1 transcription factor subunit)
- HERPUD1 (homocysteine inducible ER protein with ubiquitin like domain 1)
- SFN (stratifin)
- RHOB (ras homolog family member B)
- CRISPLD2 (cysteine rich secretory protein LCCL domain containing 2)
- GCLM (glutamate-cysteine ligase modifier subunit)
- MT2A (metallothionein 2A)
- MT1X (metallothionein 1X)
- CLU (clusterin)
- GPX2 (glutathione peroxidase 2)
- TXNRD1 (thioredoxin reductase 1)
- DDIT3 (DNA damage inducible transcript 3)
- PMAIP1 (phorbol-12-myristate-13-acetate-induced protein 1)
- S100P (S100 calcium binding protein P)
- KLF4 (KLF transcription factor 4)
- ME1 (malic enzyme 1)
- KCTD5 (potassium channel tetramerization domain containing 5)
- TUFT1 (tuftelin 1)
- GCLC (glutamate-cysteine ligase catalytic subunit)
- ABCB6 (ATP binding cassette subfamily B member 6 (LAN blood group))
- MMP7 (matrix metallopeptidase 7)
- MT1H (metallothionein 1H)
- 1060P11.3
- MT1F (metallothionein 1F)
- MT1G (metallothionein 1G)
- SQSTM1 (sequestosome 1)
- AKR1C2 (aldo-keto reductase family 1 member C2)
- MAP1LC3B (microtubule associated protein 1 light chain 3 beta)
- DNAJB1 (DnaJ heat shock protein family (Hsp40) member B1)
- HMOX1 (heme oxygenase 1)
- DDIT4 (DNA damage inducible transcript 4)
- ALDH8A1 (aldehyde dehydrogenase 8 family member A1)
- TSKU (tsukushi, small leucine rich proteoglycan)
- TXNL4B (thioredoxin like 4B)
- GADD45A (growth arrest and DNA damage inducible alpha)
- ASNS (asparagine synthetase (glutamine-hydrolyzing))
- IFRD1 (interferon related developmental regulator 1)
- TCFL5 (transcription factor like 5)
- AKR1C3 (aldo-keto reductase family 1 member C3)
- HSPA6 (heat shock protein family A (Hsp70) member 6)
- CFD (complement factor D)
- AKR1B10 (aldo-keto reductase family 1 member B10)
- CBR3 (carbonyl reductase 3)
- TSC22D3 (TSC22 domain family member 3)
- MT1HL1 (metallothionein 1H like 1)
- IGHD (immunoglobulin heavy constant delta)
- AKR1C1 (aldo-keto reductase family 1 member C1)
- CDKN1A (cyclin dependent kinase inhibitor 1A)
- SERTAD2 (SERTA domain containing 2)
- SLC2A3 (solute carrier family 2 member 3)
- CYP1A1 (cytochrome P450 family 1 subfamily A member 1)
- GADD45B (growth arrest and DNA damage inducible beta)
- CHAC1 (ChaC glutathione specific gamma-glutamylcyclotransferase 1)
- PHLDA1 (pleckstrin homology like domain family A member 1)
- UCHL1 (ubiquitin C-terminal hydrolase L1)
- ATF4 (activating transcription factor 4)
- HSPA1A (heat shock protein family A (Hsp70) member 1A)
- BHMT2 (betaine--homocysteine S-methyltransferase 2)
- JMJD6 (jumonji domain containing 6, arginine demethylase and lysine hydroxylase)
- MIR22HG (MIR22 host gene)
- NQO1 (NAD(P)H quinone dehydrogenase 1)
- ELANE (elastase, neutrophil expressed)
- PIR (pirin)
- G6PD (glucose-6-phosphate dehydrogenase)
- ABHD4 (abhydrolase domain containing 4, N-acyl phospholipase B)

Decreased expression (29):
- ANPEP (alanyl aminopeptidase, membrane)
- COL4A5 (collagen type IV alpha 5 chain)
- MARCKS (myristoylated alanine rich protein kinase C substrate)
- IFITM1 (interferon induced transmembrane protein 1)
- NR2F1 (nuclear receptor subfamily 2 group F member 1)
- TOP2A (DNA topoisomerase II alpha)
- FKBP1B (FKBP prolyl isomerase 1B)
- HEY1 (hes related family bHLH transcription factor with YRPW motif 1)
- SCG2 (secretogranin II)
- COL4A6 (collagen type IV alpha 6 chain)
- ADAMDEC1 (ADAM like decysin 1)
- ASCL1 (achaete-scute family bHLH transcription factor 1)
- CD44 (CD44 molecule (IN blood group))
- ABHD17A (abhydrolase domain containing 17A, depalmitoylase)
- MEIS2 (Meis homeobox 2)
- LGALS3 (galectin 3)
- GRIA2 (glutamate ionotropic receptor AMPA type subunit 2)
- SDC2 (syndecan 2)
- PRKCH (protein kinase C eta)
- SAMSN1 (SAM domain, SH3 domain and nuclear localization signals 1)
- TFPI2 (tissue factor pathway inhibitor 2)
- ENC1 (ectodermal-neural cortex 1)
- PDGFC (platelet derived growth factor C)
- DAPK1 (death associated protein kinase 1)
- DEPTOR (DEP domain containing MTOR interacting protein)
- CD93 (CD93 molecule)
- ITM2A (integral membrane protein 2A)
- GNG11 (G protein subunit gamma 11)
- TBC1D9B (TBC1 domain family member 9B)

Gene set: BRD-K06765193_(E)-2-(1H-Benzoimidazol-2-yl)-3-(5-nitro-furan-2-yl)-acrylonitrile BRD-K06765193_MCF7_6.0_h_10.0_um
